# BRD-K13390322_AT-7519_BT20_3_h_3.33_um

Organism: Homo sapiens
Source: Harmonizome dataset LINCS L1000 CMAP Signatures of Differentially Expressed Genes for Small Molecules
Set type: small molecule perturbation
Association: gene-small molecule associations by differential expression of gene following small molecule perturbation
Measurement: gene expression by L1000 assay

Increased expression (47):
- 1060P11.3
- ALDH2 (aldehyde dehydrogenase 2 family member)
- CALD1 (caldesmon 1)
- CCL20 (C-C motif chemokine ligand 20)
- CHI3L2 (chitinase 3 like 2)
- COL1A1 (collagen type I alpha 1 chain)
- COL1A2 (collagen type I alpha 2 chain)
- COL3A1 (collagen type III alpha 1 chain)
- COL4A1 (collagen type IV alpha 1 chain)
- COL5A2 (collagen type V alpha 2 chain)
- COL6A1 (collagen type VI alpha 1 chain)
- COL6A2 (collagen type VI alpha 2 chain)
- COL6A3 (collagen type VI alpha 3 chain)
- CSTA (cystatin A)
- CXCL1 (C-X-C motif chemokine ligand 1)
- CXCL5 (C-X-C motif chemokine ligand 5)
- DCN (decorin)
- ENPP2 (ectonucleotide pyrophosphatase/phosphodiesterase 2)
- FKBP1B (FKBP prolyl isomerase 1B)
- FXYD2 (FXYD domain containing ion transport regulator 2)
- GJA1 (gap junction protein alpha 1)
- GPX1 (glutathione peroxidase 1)
- HBB (hemoglobin subunit beta)
- IFITM2 (interferon induced transmembrane protein 2)
- IFITM3 (interferon induced transmembrane protein 3)
- IGFBP2 (insulin like growth factor binding protein 2)
- LAPTM4B (lysosomal protein transmembrane 4 beta)
- LCN2 (lipocalin 2)
- MAN1A1 (mannosidase alpha class 1A member 1)
- NID2 (nidogen 2)
- NREP (neuronal regeneration related protein)
- NUDT11 (nudix hydrolase 11)
- ORM1 (orosomucoid 1)
- PDGFRA (platelet derived growth factor receptor alpha)
- PF4 (platelet factor 4)
- PIP (prolactin induced protein)
- PLAC8 (placenta associated 8)
- PRKACB (protein kinase cAMP-activated catalytic subunit beta)
- PTGS1 (prostaglandin-endoperoxide synthase 1)
- PYCARD (PYD and CARD domain containing)
- RAB4A (RAB4A, member RAS oncogene family)
- RUBCNL (rubicon like autophagy enhancer)
- SDC2 (syndecan 2)
- SPON2 (spondin 2)
- TMEM158 (transmembrane protein 158)
- TUBA1A (tubulin alpha 1a)
- UGP2 (UDP-glucose pyrophosphorylase 2)

Decreased expression (45):
- FGF13 (fibroblast growth factor 13)
- EDNRB (endothelin receptor type B)
- NRIP1 (nuclear receptor interacting protein 1)
- BTG2 (BTG anti-proliferation factor 2)
- IER2 (immediate early response 2)
- LPCAT1 (lysophosphatidylcholine acyltransferase 1)
- GATA6 (GATA binding protein 6)
- F3 (coagulation factor III, tissue factor)
- AQP1 (aquaporin 1 (Colton blood group))
- CCN1 (cellular communication network factor 1)
- IGLV3-19 (immunoglobulin lambda variable 3-19)
- CDKN1B (cyclin dependent kinase inhibitor 1B)
- IGKV4-1 (immunoglobulin kappa variable 4-1)
- IGL (immunoglobulin lambda locus)
- EGR2 (early growth response 2)
- ID3 (inhibitor of DNA binding 3)
- MARCHF6 (membrane associated ring-CH-type finger 6)
- TSC22D2 (TSC22 domain family member 2)
- PCP4 (Purkinje cell protein 4)
- DKK1 (dickkopf Wnt signaling pathway inhibitor 1)
- NRN1 (neuritin 1)
- AHR (aryl hydrocarbon receptor)
- LIMCH1 (LIM and calponin homology domains 1)
- KRT81 (keratin 81)
- LMO2 (LIM domain only 2)
- CEBPD (CCAAT enhancer binding protein delta)
- SAP30 (Sin3A associated protein 30)
- IGHD (immunoglobulin heavy constant delta)
- DNAJB1 (DnaJ heat shock protein family (Hsp40) member B1)
- GADD45B (growth arrest and DNA damage inducible beta)
- TP53BP2 (tumor protein p53 binding protein 2)
- IGKV1-5 (immunoglobulin kappa variable 1-5)
- BAMBI (BMP and activin membrane bound inhibitor)
- ID1 (inhibitor of DNA binding 1)
- FOSL1 (FOS like 1, AP-1 transcription factor subunit)
- HES1 (hes family bHLH transcription factor 1)
- CCN3 (cellular communication network factor 3)
- IGLJ3 (immunoglobulin lambda joining 3)
- FABP7 (fatty acid binding protein 7)
- APOLD1 (apolipoprotein L domain containing 1)
- CDC25A (cell division cycle 25A)
- PIK3R1 (phosphoinositide-3-kinase regulatory subunit 1)
- HBEGF (heparin binding EGF like growth factor)
- IGHM (immunoglobulin heavy constant mu)
- GPRC5A (G protein-coupled receptor class C group 5 member A)
